CTCF SIRNA HEK293 HUMAN GSE44267 RNASEQ UP
Homo sapiens, ChEA3 benchmark signatures

Content: genes that go up after a single transcription factor is knocked out, knocked down or overexpressed (GEO study)

Genes (216):
ACTB, ALCAM, ALDH1A2, ANKHD1, ANP32B, ARL6IP1, ASNS, ATF4, ATP5F1A, ATP5F1B, ATP5F1C, ATP5PO, BCLAF1, C1QBP, CARM1, CCND2, CCNG1, CCT8, CDK2AP1, CFL1, CHCHD2, CKS2, CNOT1, COX7C, CS,
CSDE1, CSE1L, CTNNB1, CYC1, CYCS, DDIT4, DOCK7, DSG2, EEF1A1, EEF1B2, EEF1G, EIF1, EIF2S3, EIF3E, EIF3I, EIF4A1, EIF4B, EIF4G2, EIF4H, EIF5, EIF5A, ENO1, FAM162A, FBL, FKBP4,
FUS, GAPDH, GJA1, GLUL, GNL3, GNPAT, GNPDA1, H1-0, HACD3, HINT3, HMGB1, HMGN2, HNRNPA1, HNRNPA2B1, HNRNPA3, HNRNPH3, HSP90AA1, HSP90AB1, HSPD1, IARS1, IGFBP5, ILF2, IMPDH2, IPO5, KPNB1,
LAPTM4B, LDHA, LDHB, LRRC75A, MARCKSL1, MCL1, MCM7, MRPL3, MT-ATP6, MT-ATP8, MT-CO1, MT-CO2, MT-CO3, MT-CYB, MT-ND2, MT-ND3, MT-ND4, MT-ND5, MT-ND6, MTATP6P1, MTDH, MTRNR2L10, MYH9, NACA, NAP1L1,
NASP, NCBP2, NONO, NPM1, NUP160, NUP188, OGA, PAICS, PAPOLA, PCNA, PDLIM1, PGAM4, PGD, PGK1, PPA1, PPIA, PPP1CC, PSAT1, RACK1, RALGAPA1, RAN, RBBP7, RPL12, RPL13A, RPL14,
RPL18A, RPL21, RPL22, RPL23, RPL23A, RPL23AP42, RPL26, RPL27, RPL27A, RPL30, RPL31, RPL32, RPL34, RPL35A, RPL37A, RPL39, RPL4, RPL41, RPL5, RPL6, RPL7, RPL7A, RPL9, RPLP0, RPLP2,
RPN1, RPS10, RPS13, RPS14, RPS15, RPS15A, RPS17, RPS18, RPS2, RPS20, RPS23, RPS24, RPS25, RPS27, RPS27A, RPS28, RPS29, RPS3, RPS3A, RPS6, RPS7, RPS8, RPS9, RPSA, RSL24D1,
SACK1A, SET, SF3B1, SINHCAFP3, SLC22A5, SLC25A21, SLC25A3, SLC25A6, SMARCC1, SNRNP40, SOD2, SOX4, SRD5A3, SRF, SRSF3, STAG2, STMN1, SUMO2, SYNE2, TARBP1, TCP1, TIMCC, TLE4, TOMM20, TPI1,
TPM4, TUBA1B, TXNIP, UBTF, UNG, USP24, VDAC2, VIM, XPO1, XRCC6, YWHAE, YWHAZ, ZBED3, ZBTB33, ZNF121, ZNF185
